# Carvedilol-2000 mg/kg in Corn Oil-Rat-Heart-5d

Organism: Rattus norvegicus
Source: Enrichr library DrugMatrix
Set type: genes differentially expressed in rat or human cells and tissues after a compound
Resource: https://ntp.niehs.nih.gov/drugmatrix/

Up-regulated or higher (301):
Cisd1, Bri3, Rere, Med25, Slc25a20, Cpt1a, C1qc, Acads, Cblb, Ptgr1, Slc6a8, Cul3, LOC690109, Ypel3, Ece1, Gypc, Stat3, Mgst1, Psmd12, Lgals3, Samm50, Ldaf1, Hprt1, Tln1, Mfn2,
Klf15, Aqp7, Resf1, Hspa4, Dgat2, Cyp2e1, Kars1, Txndc12, Usp2, Ppm1b, Pbld1, Hnrnpa1, Ppp1r3c, Nptxr, Sod1, Tpd52l1, Gmpr, Dab2ip, Gsta2, Fam162a, Cdk11bl1, Tnnt2, Hipk1, Pdrg1, Larp4b,
Faap24, Slc3a2, Ccni, Kank1, Lcn2, Nnt, Pik3ip1, Ckm, Cpt1b, Hrc, Pecr, Cidea, Cryab, Npm1, Ldb3, Hsf1, Mtus1, Cox5a, Acss2, Fth1, Rbm3, Plxnb1, Txnip, Gpc1, Tmt1a,
Irf2bpl, Hnrnpm, Pdia3, Pdk2, Napa, Nisch, C17h6orf62-ps1, Ephx2, Apoe, Canx, Psmc5, Eif5b-ps1, Ankrd10, Fundc1, Sorbs1, Fam111a, Mlycd, Tcp1, Sec31a, Itga7, Ankmy2, Slc16a1, Lrg1, Txndc15, Trim63,
Mrps5, Vdac2, Ctbp1, Map2k1, Atp5mc2, Acat1, Fkbp5, Pdk1, Mfge8, Pccb, LOC494529, Hmox1, Mapk8ip1, Furin, Btf3, Rps10, Atp1b1, Snx33, Hectd1, Zfp36l2, Sult1a1, Jup, Ppfibp1, Slc12a7, Cyp4f6,
Pnpla2, Mylk3, Ptgds, Dock9, Cpd, Bag1, Slc25a3, Cox7b, Dusp7, Auh, Gstp1, Lamb2, Prodh1, Gal, Ivd, Slain2, Selenop, Ivns1abp, Rb1, Poglut3, Csrp3, LOC685548, Polr2f, Pfdn5, Chkb,
Dsp, Cox8b, Hspb7, Abcb10, Nr1d2, Hand1, Stard7, Kcnk3, Retreg1, Srsf5, Herpud1, Eef2k, Cd36, Fbxo9, Phb2, Gyg1, Anxa5, Tfam, Tob2, Atp6v1h, Cops4, Pde4dip, Zfp541, Anp32e, Scn7a,
Srsf11, Dcxr, Nploc4, Slc2a4, Agl, Ctsf, Dkk3, Tmem82, Fyco1, Nlgn2, Nrbp2, Hibadh, LOC120101643, Nop53, Got2, Sox4, Swi5, Bckdk, Ptp4a3, Psmc1, Mllt10, Mypn, Pabir1, Stmp1, Rpl10,
Rtl8a, Ppp1r18, Lmod2, Egln1, Nol3, Adprhl1, Rbis, Sesn1, Plin3, Arl6ip5, Cd63, Ibsp, Hadh, Tpt1, Bhlhe41, Ctsl, Arfgef1, Mccc1, Mrpl30, RGD1564906, Tns1, Scp2, Me3, Tsc22d3, Hmga2,
Ube2b, Psmb7, Wbp2, Clpx, Gpcpd1, Dcn, Glul, Spsb1, Eif4ebp1, Fbxo11, Igfbp3, Gnpat, Acadm, Bag3, Gpihbp1, Rab11b, Etfb, Mxd4, Ccdc47, Cox6a2, Crat, Ppp1cb, Actr10, Plpbp, Ezh1,
Cyp1a1, Rnase4, Hk1, Ipo13, Dhrs7c, Sf3b2, Acacb, Mybpc3, Urod, Phldb1, Tnfsf12, Wbp1l, Psma6, Perp, Sugp2, Cyp4b1, Atp5f1a, Fitm1, Decr1, Tcp11l2, Akt1, Acox1, Clic5, Nr0b2, Rps20,
Acadvl, Sccpdh, Cpt2, Clk4, Obscn, Retsat, Acaa2, Pmpca, Schip1, Hadhb, Plaat3, Slc40a1, Slc30a9, Xdh, Slc25a4, Rapgef5, Trim72, Mrfap1, Acadl, Cpeb4, Hspb6, Mavs, Bpnt1, Psma1, Pklr,
Ddc

Down-regulated or lower (299):
Abra, Acot13, Acp6, Acta1, Acta2, Actn2, Adam15, Adamts1, Akr1a1, Akr1b1, Alas1, Alas2, Anapc11, Anxa1, Ap1s2, Apln, Apoo, Arid2, Arl2bp, Armcx3, Atf3, Atp5f1c, Atp5f1d, Atp5mc1, Atp5mc3,
Atp5mf, Atp5po, Babam2, Banf1, Bmal1, Bola3, Btg2, C13h1orf115, C18h18orf32, Calm2, Camk1, Cav1, Cavin3, Ccdc141, Ccdc80, Ccl2, Ccn2, Cd74, Cdc42, Cdh13, Cfl1, Chordc1, Chpt1, Clic2, Clu,
Cnn3, Coa5, Cog2, Col4a1, Col4a5, Col5a1, Col5a3, Col6a1, Col6a3, Cops9, Copz2, Coq10a, Csde1, Cxcl12, Cycs, Dmac1, Dnajc15, Doc2g, Dot1l, Dstn, Dusp2, Dusp3, Dyrk2, Eef1g, Ehd1,
Ehd2, Ehd4, Eln, Fads3, Fbxw5, Fhl1, Fkbp1a, Flna, Fos, G0s2, Galnt2, Gask1b, Glod5, Habp4, Hacd1, Hccs, Hdip1, HIAT1, Hikeshi, Hltf, Hopx, Hspa5, Hspa8, Hspb8, Hspe1,
Htra1, Icam2, Idh3a, Igfbp5, Il16, Il2rg, Inha, Inpp5a, Irf7, Isyna1, Itgb1bp2, Jtb, Jun, Kdelr2, Kgd4, Khdc4, Klf4, Klf6, Klhl41, Pnp, Kmt5a, Lama4, Lamb1, Ldha, Ldhal1,
Lgals1, Lgals3bp, Lhfpl6, LOC100910973, Loxl1, Loxl2, Ltbp4, Lum, Macrod1, Marcks, Marcksl1, Mdh1, Med1, Mef2a, Mfap5, Mgp, Mlip, Mmp15, Mpc1, Mrpl17, Mrpl18, Mrpl27, Mrpl28, Mrpl42, Mrpl45,
Mrps12, Mrps16, Mrps28, Mrps30, Mrps31, Mrps33, Mtx2, Myadm, Myl3, Ndel1, Ndufa10l1, Ndufa3, Ndufa5, Ndufaf8, Ndufb5, Ndufb7, Ndufb8, Ndufs2, Nfib, Nid2, Nptn, Nrep, Nudt4, Obscn, Ola1,
Ostf1, Pacc1, Palm2akap2, Park7, Pcbp1, Pcca, Pcolce, Pdlim3, Penk, Pgk1, Pitpnb, Pkdcc, Pkp2, Pla2g5, Plbd1, Plpp3, Plpp7, Pmm2, Pofut2, Popdc2, Postn, Ppa1, Ppargc1a, Ppp1r14c, Prdx2,
Prkar1a, Prph, Psme1, Pxdn, Qki, Raly, Ran, Rarres2, Rbm8a, Rbmx, RGD1561181, Rgs5, Rhoc, Rnf10, Rnpep, Rpl12, Rpl29, Rpl32, Rpl35a, Rpl39, Rpl6, Rps11, Rps17, Rps19, Rps3a,
Rpsa, Rrad, RT1-Da, Rufy1, S100a16, Scoc, Sdhb, Sdhd, Selenof, Selenow, Septin2, Serf2, Sert1, Sh3bgr, Slc25a30, Slc35f5, Slc38a2, Slc4a1ap, Snrnp27, Snx3, Son, Sparc, Sparcl1, Spink8, Sptbn1,
Ssr2, Stmn1, Sub1, Sumo3, Tagln, Tagln2, Tars2, Tcea3, Tceal9, Tcf4, Tfrc, Tgm2, Timm17a, Timm21, Timp2, Tle5, Tmcc2, Tmed7, Tmem126a, Tmem256, Tmem263, Tnfrsf12a, Tnks2, Tomm22, Tpm1,
Tpm2, Tpm4, Tppp3, Trak1, Tsc22d4, Tspan12, Tuba1b, Tubb4b, Tubb5, Txlnb, Txn1, Ucp2, Uqcc2, Uqcrc2, Uqcrh, Vdac3, Vegfa, Vim, Vps29, Wdr83os, Wls, Xirp1, Ywhah, Zfand6
